Gene list: CA-57-TC62_0.01uM
Species: Homo sapiens
Database: Harmonizome dataset NIBR DRUG-seq U2OS MoA Box Gene Expression Profiles
Description: Dose=0.01uM, Montelukast, Leukotriene CysLT1 (LTD4) Antagonists targeting GPR17, CYSLTR1 (Novartis, 5281040)
Link: https://pubchem.ncbi.nlm.nih.gov/compound/5281040
Set type: drug perturbation
Association: gene-drug perturbation associations by differential expression of gene following drug perturbation
Measurement: gene expression by RNA-seq

Increased expression (1):
- IFI27L2 (interferon alpha inducible protein 27 like 2)

Decreased expression (1):
- MTOR (mechanistic target of rapamycin kinase)
